Gene list: Benzotript
Species: Homo sapiens
Database: Enrichr library LINCS L1000 Chem Pert Consensus Sigs
Set type: genes differentially expressed after treatment with a drug or compound
Resource: https://maayanlab.cloud/sigcom-lincs/#/Download

Up-regulated or higher (245):
A2M, ACAD8, ACOT13, ADA, ADAM19, ADCY1, ADGRG2, ADH1B, ADORA2B, ALDH1A3, ALOX5, AMIGO2, ARHGEF12, ARNT2, ASPM, ASS1, AXL, BMPR1A, C1QA, C1QB, C2CD2, C3, C7, CADM1, CAPN1,
CAV1, CCL19, CD14, CD34, CD36, CD38, CD3D, CD44, CD48, CDC20, CDC42EP3, CDH11, CDH2, CDK14, CDKN2C, CDKN3, CENPX, CFH, CHN2, CILP, CKS1B, CLEC11A, CLEC2B, COL5A2, CP,
CRYBG1, CST6, CSTF2T, CTSH, CXCL10, CXCL13, CXCL9, CYP26B1, CYP4B1, DKK1, DNM3, DROSHA, DSE, DTX4, EGFL6, EGLN3, EGR2, ENPP2, EPHB2, ETV5, EVA1B, EXPH5, EXT1, FADS1, FADS2,
FASN, FASTKD3, FBLN1, FBN2, FCER1G, FCHO1, FGFR1, FKBP4, FOXF1, FUT1, FZD1, GALNT6, GNA15, GNAI1, GNG10, GOLT1B, GSTA4, GYG2, HLA-DPA1, HLA-DPB1, HLA-DQB1, HLA-DRA, HMGCS1, HMMR, HOXB2,
HOXC6, HOXD1, IDH3A, IGF1, IGFBP5, IL11RA, IL1B, IL1R1, IL1RAP, IMP3, INHBB, ITGA4, ITM2A, ITM2C, KDM6A, KIF14, LDB2, LEF1, LGR4, LMO2, LPAR1, LSM5, LXN, LY6E, LYZ,
MAPT, MATN2, MBTPS1, MECOM, MEIS1, MEIS2, METTL18, MFAP4, MOXD1, MPPED2, MT1E, MUC1, MUC16, NBL1, NCAPD3, NEK2, NFKBIE, NIT1, NMU, NSG1, NUP85, NXN, OGFOD3, OLFML3, OPN3,
PAFAH1B1, PCLAF, PDE8A, PDGFRA, PEG10, PEX11A, PFDN4, PFKFB3, PIGF, PIK3C2B, PITPNC1, PLAT, PLS1, PRC1, PRKAR2B, PRKCB, PRKCQ, PROM1, PTGER3, PTGER4, PTGS2, PTPN13, PTPN3, PTTG1, RARRES2,
RGCC, RGS10, RGS13, RGS16, RHOBTB3, RHOH, RPA3, RTN2, S100A8, S100A9, SAMSN1, SCGB1D2, SCGB2A1, SCNN1A, SEMA3C, SERPINA1, SERPINB9, SERPINF1, SERPING1, SFTPD, SHC1, SKP2, SLC1A3, SLC20A1, SLC24A3,
SLC38A1, SLC39A8, SNX10, SPARCL1, SPON1, SPON2, SPRY1, SPRY4, SRD5A1, ST6GALNAC5, STEAP1, STIMATE, SVEP1, TAGLN, TCF21, TENT4A, TFAP2C, TFPI2, TIMM9, TIMP1, TIMP3, TK1, TM7SF2, TMEM164, TMEM176B,
TMEM204, TMSB15A, TNF, TNFAIP8, TNFRSF21, TOP2A, TPBG, TPSAB1, TPSB2, TRIB2, TRIM2, TSPAN13, TSPAN7, TYROBP, VAMP1, VEGFA, WASF1, XAF1, ZBED2, ZNF277

Down-regulated or lower (249):
ACTB, ADAMTS1, ADAMTS5, ADD3, AKIRIN1, AKR1B10, ALDH6A1, AMACR, APOA2, APOLD1, AQP1, ARF4, ASCL1, ATF3, ATP1B3, ATP6V1G1, BBX, BIN1, BMP2, BMP4, BMP6, BMPR1B, BMX, BRD2, CAB39,
CACNA1A, CALB1, CALML3, CAP1, CASP2, CD40, CD59, CDA, CDKN1A, CDV3, CFAP298, CHD7, CHPT1, CHST15, CKAP4, CLU, CNBP, CNR1, COCH, COL9A2, COX7C, CRISP3, CRYAB, CSGALNACT1, CTSS,
CXADR, CXCL1, CXCL2, CXCL3, CXCL5, CXCL6, CYCS, CYP46A1, DACH1, DAXX, DCLK1, DDIT4, DECR2, DENND5A, DHDDS, DNAJC6, DPEP2, DRC9, DSP, DUSP3, DUSP8, DYNLL1, DYRK1A, E2F2, EIF5A,
ELF5, ETNPPL, FABP1, FAIM, FAM120A, FBP1, FBXL12, FOSB, FOSL2, FOXC1, GABRP, GATC, GNG5, GPR88, GPX3, GRIA2, HEXB, HLA-B, HMOX1, HNRNPK, HPD, IFI6, INSM1, IRX5, JAG1,
JUN, JUNB, KCNJ16, KDM3A, KDM5D, KLF2, KLF4, KLF6, KRT13, KRT14, KRT16, KRT6A, KRT6B, LDB3, LEFTY1, LGALS4, LGMN, LITAF, LTF, LY6D, LY75, LYN, MAP1LC3B, MAP7, MCTP1,
MICAL2, MKNK2, MLF1, MMP1, MMP12, MMP3, MTCL1, MUC13, MUC5AC, MXI1, MYO1E, NAV2, NDRG4, NEU1, NFIB, NFKBIA, NKX2-1, NR1D2, NR1I2, NTRK2, ODC1, PAK1, PAPSS1, PARL, PBX3,
PDE10A, PDE8B, PDPK1, PDZK1IP1, PEBP1, PERP, PGBD5, PHF1, PI3, PLBD1, PLEKHB1, PLK2, PLP1, PLPP3, PLTP, PMP22, PNKP, PPP1R13B, PPP2CB, PRKCH, PRUNE2, PTP4A1, PTPRK, PTPRO, QDPR,
QPCT, RAB11FIP1, RAB14, RAB27A, RAB5IF, RAB6A, RABGAP1, RAP1B, RAP2A, RBMS1, RCAN1, RCBTB2, RCN1, RHOB, RNF103, RNF128, RNF167, ROPN1B, RPS27L, RRS1, S100A7, S100P, SAT1, SCG5, SEL1L3,
SELE, SERPINA3, SET, SH3GL2, SH3YL1, SIK1, SINHCAF, SLC16A6, SLC25A14, SLC25A3, SLC5A6, SLC7A7, SNAP25, SORBS1, SORBS2, SPATA20, SPINT2, SPP1, SPRR3, SQSTM1, STC2, STOM, TBC1D31, TCIM, TESC,
TF, TFF1, TGFBR2, TLR4, TM4SF1, TMBIM6, TNFRSF11B, TNFRSF12A, TNFSF13, TNIK, TSC22D2, TUBB2A, TUFT1, UPF3A, USP14, WASHC4, WIPI1, WWTR1, YPEL5, YWHAZ, ZBTB38, ZFAND5, ZNF140, ZNF91
